Gene set: cyanocobalamin-3252
Species: Homo sapiens
Database: Harmonizome dataset CMAP Signatures of Differentially Expressed Genes for Small Molecules
Set type: small molecule perturbation
Association: gene-small molecule associations by differential expression of gene following small molecule perturbation
Measurement: gene expression by microarray

Increased expression (98):
HLA-G MMP15 EPHX2 PAX8 FLT4 NFIB KIAA0319L CAMK1D YRDC RAC3 SLC48A1 CFAP45 JHY HTATIP2 TP53I11 VAMP2 YY2 TOMM40 NBL1 CNNM2 CORO7 IL5RA FH ARHGAP4 MDM4
SFI1 PIP5K1A SUGP1 TSC22D4 SIK3 ZNF236 CPSF4 PARP16 BIN1 SLC35E2A CDK20 POLQ CA5B AP1S1 EEF2KMT NT5M CUL7 MUC3A PAIP2B YPEL1 AP2B1 PHF1 NPM3 TDRD3 ADAM22
PBX2 AKAP13 PENK SIM2 SLC22A14 THOP1 PCDHB3 U2AF2 TRAK1 ACVR1B H1-10 GPATCH3 MUC1 SRC SETD1B FGFR4 CYLD PRDM16 STX1A PHLPP1 KLHL25 MS4A1 KRT8 RGCC KHSRP
CA12 TSPYL2 BCL7A CIC LOC157562 CDK10 PALM SRRM2 MAB21L4 ZNF224 GATAD1 H1-0 HIC2 SLC25A16 PLCG1 ATP6V1D FKBP10 RNF208 RIN2 ZNF862 CACNA1H FOSL2 GPR137

Decreased expression (96):
- ABHD18 (abhydrolase domain containing 18)
- ADAP2 (ArfGAP with dual PH domains 2)
- ADGRG2 (adhesion G protein-coupled receptor G2)
- ADM (adrenomedullin)
- APLP1 (amyloid beta precursor like protein 1)
- ARID3B (AT-rich interaction domain 3B)
- ATG16L1 (autophagy related 16 like 1)
- ATP8B1 (ATPase phospholipid transporting 8B1)
- C1QTNF3 (C1q and TNF related 3)
- C5AR2 (complement C5a receptor 2)
- CA5BP1 (carbonic anhydrase 5B pseudogene 1)
- CCNT1 (cyclin T1)
- CCZ1B (CCZ1B vacuolar protein trafficking and biogenesis associated)
- CGREF1 (cell growth regulator with EF-hand domain 1)
- CLCN6 (Cl-/H+ antiporter 6)
- CLSPN (claspin)
- CSF1R (colony stimulating factor 1 receptor)
- DCAF13 (DDB1 and CUL4 associated factor 13)
- DDX6 (DEAD-box helicase 6)
- DLST (dihydrolipoamide S-succinyltransferase)
- DMC1 (DNA meiotic recombinase 1)
- DNAJC24 (DnaJ heat shock protein family (Hsp40) member C24)
- DNAJC3 (DnaJ heat shock protein family (Hsp40) member C3)
- EIF2S3 (eukaryotic translation initiation factor 2 subunit gamma)
- ERCC4 (ERCC excision repair 4, endonuclease catalytic subunit)
- ERN2 (endoplasmic reticulum to nucleus signaling 2)
- EXO5 (exonuclease 5)
- FAAP24 (FA core complex associated protein 24)
- FADS2 (fatty acid desaturase 2)
- FBXW12 (F-box and WD repeat domain containing 12)
- FUZ (fuzzy planar cell polarity protein)
- GATC (glutamyl-tRNA amidotransferase subunit C)
- GINS4 (GINS complex subunit 4)
- GNL1 (G protein nucleolar 1)
- GPATCH2L (G-patch domain containing 2 like)
- GPRASP3 (G protein-coupled receptor associated sorting protein family member 3)
- GSTCD (glutathione S-transferase C-terminal domain containing)
- GTF2H3 (general transcription factor IIH subunit 3)
- GTF3C5 (general transcription factor IIIC subunit 5)
- GUSBP3 (GUSB pseudogene 3)
- H1-3 (H1.3 linker histone, cluster member)
- H4C1 (H4 clustered histone 1)
- H4C6 (H4 clustered histone 6)
- HELLS (helicase, lymphoid specific)
- HPN (hepsin)
- KIAA0894
- KLHL27 (kelch like family member 27)
- LRCH3 (leucine rich repeats and calponin homology domain containing 3)
- MAPKBP1 (mitogen-activated protein kinase binding protein 1)
- MATK (megakaryocyte-associated tyrosine kinase)
- MBTD1 (mbt domain containing 1)
- MINDY3 (MINDY lysine 48 deubiquitinase 3)
- MIS18BP1 (MIS18 binding protein 1)
- MITF (melanocyte inducing transcription factor)
- MPHOSPH8 (M-phase phosphoprotein 8)
- NEAT1 (nuclear paraspeckle assembly transcript 1)
- OAS3 (2'-5'-oligoadenylate synthetase 3)
- ODAD2 (outer dynein arm docking complex subunit 2)
- OVOL1 (ovo like transcriptional repressor 1)
- PCDHA9 (protocadherin alpha 9)
- PGBD5 (piggyBac transposable element derived 5)
- PIM1 (Pim-1 proto-oncogene, serine/threonine kinase)
- PLEKHB1 (pleckstrin homology domain containing B1)
- PLEKHO2 (pleckstrin homology domain containing O2)
- POM121 (POM121 transmembrane nucleoporin)
- PPP4R3B (protein phosphatase 4 regulatory subunit 3B)
- PRAMEF11 (PRAME family member 11)
- PRRG4 (proline rich and Gla domain 4)
- RPL23AP32 (ribosomal protein L23a pseudogene 32)
- SLC52A1 (solute carrier family 52 member 1)
- SMG1 (SMG1 nonsense mediated mRNA decay associated PI3K related kinase)
- SMPDL3B (sphingomyelin phosphodiesterase acid like 3B)
- SPRYD7 (SPRY domain containing 7)
- SSR3 (signal sequence receptor subunit 3)
- STAG3L4 (STAG3 cohesin complex component like 4 (pseudogene))
- SUV39H2 (SUV39H2 histone lysine methyltransferase)
- SUZ12P1 (SUZ12 pseudogene 1)
- TAOK1 (TAO kinase 1)
- TBC1D17 (TBC1 domain family member 17)
- TEAD1 (TEA domain transcription factor 1)
- TIMM50 (translocase of inner mitochondrial membrane 50)
- TMEM184C (transmembrane protein 184C)
- TMEM209 (transmembrane protein 209)
- TRMT2B (tRNA methyltransferase 2B)
- UBQLN4 (ubiquilin 4)
- USP36 (ubiquitin specific peptidase 36)
- USP5 (ubiquitin specific peptidase 5)
- WFDC2 (WAP four-disulfide core domain 2)
- WLS (Wnt ligand secretion mediator)
- XPNPEP3 (X-prolyl aminopeptidase 3)
- XRCC2 (X-ray repair cross complementing 2)
- ZNF160 (zinc finger protein 160)
- ZNF219 (zinc finger protein 219)
- ZNF652 (zinc finger protein 652)
- ZNF721 (zinc finger protein 721)
- ZNF816 (zinc finger protein 816)
